Organism: Homo sapiens
Source: Enrichr library RummaGEO DrugPerturbations 2025
Set type: genes differentially expressed after treatment with a drug or compound
Resource: https://rummageo.com/

Up-regulated or higher (43):
- ADPRH (ADP-ribosylarginine hydrolase)
- APPL2 (adaptor protein, phosphotyrosine interacting with PH domain and leucine zipper 2)
- BMP1 (bone morphogenetic protein 1)
- C12orf75 (chromosome 12 open reading frame 75)
- CCDC185 (coiled-coil domain containing 185)
- CDH2 (cadherin 2)
- CILP2 (cartilage intermediate layer protein 2)
- COL4A1 (collagen type IV alpha 1 chain)
- CRMP1 (collapsin response mediator protein 1)
- FKBP15 (FKBP prolyl isomerase family member 15)
- FSTL1 (follistatin like 1)
- HOXD10 (homeobox D10)
- HPGD (15-hydroxyprostaglandin dehydrogenase)
- IGF2BP3 (insulin like growth factor 2 mRNA binding protein 3)
- INVS (inversin)
- KSR2 (kinase suppressor of ras 2)
- MB21D2 (Mab-21 domain containing 2)
- MOB3B (MOB kinase activator 3B)
- NAA35 (N-alpha-acetyltransferase 35, NatC auxiliary subunit)
- NIBAN2 (niban apoptosis regulator 2)
- NIPAL4 (NIPA like domain containing 4)
- NPY2R (neuropeptide Y receptor Y2)
- PAQR9 (progestin and adipoQ receptor family member 9)
- PCDHGA6 (protocadherin gamma subfamily A, 6)
- PCDHGA9 (protocadherin gamma subfamily A, 9)
- PLEK2 (pleckstrin 2)
- PRKAA2 (protein kinase AMP-activated catalytic subunit alpha 2)
- PTPRN (protein tyrosine phosphatase receptor type N)
- RASGRF1 (Ras protein specific guanine nucleotide releasing factor 1)
- RHBDL3 (rhomboid like 3)
- RPEL1 (ribulose-5-phosphate-3-epimerase like 1)
- SDR42E1 (short chain dehydrogenase/reductase family 42E, member 1)
- SERPINE1 (serpin family E member 1)
- SPINK6 (serine peptidase inhibitor Kazal type 6)
- SYT13 (synaptotagmin 13)
- TBX3 (T-box transcription factor 3)
- TGFBR1 (transforming growth factor beta receptor 1)
- TRIM32 (tripartite motif containing 32)
- VTCN1 (V-set domain containing T cell activation inhibitor 1)
- WIPF1 (WAS/WASL interacting protein family member 1)
- ZFP92 (ZFP92 zinc finger protein)
- ZNF28 (zinc finger protein 28)
- ZNF594 (zinc finger protein 594)

Down-regulated or lower (48):
- DHRS9 (dehydrogenase/reductase 9)
- RTN4RL2 (reticulon 4 receptor like 2)
- GABRA3 (gamma-aminobutyric acid type A receptor subunit alpha3)
- NHERF2 (NHERF family PDZ scaffold protein 2)
- PDZD8 (PDZ domain containing 8)
- TMEM205 (transmembrane protein 205)
- SPNS3 (SPNS lysolipid transporter 3, sphingosine-1-phosphate (putative))
- EML4 (EMAP like 4)
- PDK4 (pyruvate dehydrogenase kinase 4)
- RANBP9 (RAN binding protein 9)
- NTS (neurotensin)
- WNT5A (Wnt family member 5A)
- SLC33A1 (solute carrier family 33 member 1)
- LITAF (lipopolysaccharide induced TNF factor)
- SSR1 (signal sequence receptor subunit 1)
- SLC1A3 (solute carrier family 1 member 3)
- ATP1A4 (ATPase Na+/K+ transporting subunit alpha 4)
- ACD (ACD shelterin complex subunit and telomerase recruitment factor)
- MST1R (macrophage stimulating 1 receptor)
- FHIP2A (FHF complex subunit HOOK interacting protein 2A)
- SESTD1 (SEC14 and spectrin domain containing 1)
- NDNF (neuron derived neurotrophic factor)
- THSD7A (thrombospondin type 1 domain containing 7A)
- ALX1 (ALX homeobox 1)
- ATP2A2 (ATPase sarcoplasmic/endoplasmic reticulum Ca2+ transporting 2)
- KIAA1191 (KIAA1191)
- CADPS2 (calcium dependent secretion activator 2)
- IKZF2 (IKAROS family zinc finger 2)
- CYP4F3 (cytochrome P450 family 4 subfamily F member 3)
- MUC5B (mucin 5B, oligomeric mucus/gel-forming)
- GUCY1A2 (guanylate cyclase 1 soluble subunit alpha 2)
- VEGFB (vascular endothelial growth factor B)
- DOK5 (docking protein 5)
- RAP2C (RAP2C, member of RAS oncogene family)
- TCEAL8 (transcription elongation factor A like 8)
- AGFG1 (ArfGAP with FG repeats 1)
- CD99L2 (CD99 molecule like 2)
- ZNF555 (zinc finger protein 555)
- CDIPT (CDP-diacylglycerol--inositol 3-phosphatidyltransferase)
- SVEP1 (sushi, von Willebrand factor type A, EGF and pentraxin domain containing 1)
- NFIB (nuclear factor I B)
- SLC39A9 (solute carrier family 39 member 9)
- SLC16A7 (solute carrier family 16 member 7)
- TRIM40 (tripartite motif containing 40)
- ADAM15 (ADAM metallopeptidase domain 15)
- RTN3 (reticulon 3)
- NAPG (NSF attachment protein gamma)
- SRPX (sushi repeat containing protein X-linked)

Gene list: GSE226285 2 V 1 GLUTATHIONE HUMAN
Study: GSE226285
